Gene set: CPC013 SKB 24H-BRD-K00954209-10.0
Species: Homo sapiens
Database: Enrichr library LINCS L1000 Chem Pert
Set type: genes differentially expressed after treatment with a drug or compound
Resource: https://clue.io/

Up-regulated or higher (40):
GABBR2, NPM3, GPATCH8, EMC7, NRG1, UTP25, BBX, AKAP8L, ABCD1, GINS1, BRD4, ZNF91, DHRS7, PRY, PLEKHH3, C11orf71, NPM1, GNPDA1, TIMELESS, BNC2, GULP1, ERG, TMED10, CD53, SNHG20,
CD55, ATF7IP, DNAL4, GRIP2, CLDN7, ATP2A3, AP1M2, IDH2, ASGR2, APOC4, ANGPT2, AKT1, FOXF1, PRKAR1B, FUT9

Down-regulated or lower (57):
AFF1, ALPK1, ARHGDIB, ARID4B, ATP2A3, ATP5PF, ATP6V0A1, CCL18, CDK17, CGA, CORO1A, DTNA, DYNC1LI2, ETS1, GATA2, GFAP, GINS2, GNAT1, GOLT1B, HAVCR1, HTR5A, IGF1R, IGHMBP2, IL16, INF2,
ING1, IQCC, IQGAP1, ITGA4, ITIH4, KAZN, KCNK5, KLHL26, KRIT1, LHCGR, MALT1, MARS1, NPRL3, NQO2, NR0B1, NR0B2, NRXN3, OAT, PCBD1, PHKA1, PPP1R14B, PPP2R5D, PRKX, PSG1, PTMA,
RBKS, RFPL2, SLC27A3, SOS2, TNFSF13, TOMM34, WASHC3
